Organism: Homo sapiens
Source: Enrichr library Table Mining of CRISPR Studies
Set type: hits from tables of published CRISPR screens

Genes (12):
AOC1, ARF1, BIN2, CNBP, CPS1, CSA, DAD1, EIF4E, PDS, RIT2, SOD1, TTG1

Set: Plants mediated editing cas crispr, PMC5404292 (Table3)
Study: PMC5404292
